Betamethasone-79 mg/kg in Corn Oil-Rat-Liver-3d
Rattus norvegicus, Enrichr library DrugMatrix

Set type: genes differentially expressed in rat or human cells and tissues after a compound
Resource: https://ntp.niehs.nih.gov/drugmatrix/

Up-regulated or higher (281):
Tmem14c, Slc27a2, Npm1, Oas1k, Hrg, Gnb1, Icam1, Myd88, Map2k5, Aadat, Bri3, Fbxo9, Ndufa5, LOC679725, Ca5a, Slc2a5, Mcee, Pdlim1, Sdhd, Creg1, Stat3, Ppa1, Ephx2, Clp1, Pnpla2,
Eci3, Chpt1, Cyp3a23-3a1, Cisd1, Pxmp2, Kynu, Rab6a, Sdf2l1, Cdo1, Nek7, Ppif, Nek6, Retsat, Glyatl2, Rdh16, Cyp3a18, Scp2, Churc1, Ak2, Acads, Pdia4, Kgd4, Txn1, Urah, Atp5f1d,
Slc2a2, Pgk1, Atp1b1, Hal, Cops2, Acadl, Mst1, Cp, Hp, Vmp1, Dusp3, Uox, Mrpl43, Gys2, Hmga2, Suclg1, Osbpl9, Ndufb5, Fbp1, HSD3B, Pttg1ip, Adi1, Atp2b1, Ctsl, Lamp2,
Smad5, C5h1orf50, Sod2, Agpat2, Arf4, Ybx3, Ibsp, Psma6, Ivd, Dcn, Slc38a4, Slc16a1, Smim14, Bckdhb, Prkar2a, Omd, Orm1, Taldo1, Sumo3, Cpt2, Slc4a4, Hsd17b12, Sult1a1, Decr1, C4bpb, Pcsk6,
Palm2akap2, Cox7b, Ece1, Fasn, Vkorc1, Cyp2f4, G3bp2, Cdh1, Atp5po, Stradb, C4bpa, Apcs, Mtmr7, Pold4, F10, Gnmt, Adtrp, Slc25a20, Slc38a2, Bmp1, Nrbp2, Pdia3, Cavin3, Hsd17b6, Prph,
Oaf, Serpina3n, Isyna1, Itih3, Ak3, Mrfap1, Rab11a, Hspb8, Atp5mc1, Gda, Gls2, Cidea, Sdhb, Pgam1, Sert1, Diaph1, Adhfe1, Rmnd5a, Parp16, Cd302, Cdc50a, Ppcs, Cyp4a8, Gabarap, Ppp2ca,
RT1-DMa, Dpyd, Ethe1, C13h1orf115, Hao2, Pigr, Cycs, Psme4, Gdi2, Cdc42, As3mt, Slc25a3, Prelid1, Mtch2, Slc37a4, Grpel1, Dmgdh, Pgcka1, Ppp1r3c, Dnajc3, Fth1, Serpina3m, Dstn, Tspan31, Jade1,
Serp1, Akt1, Cpt1a, Echs1, Fmo3, Eif5, Psma1, Acaca, Sephs2, Canx, Acadvl, Araf, Hspe1, Pcca, Os9, Sds, Sptlc1, Acp2, Gk, Havcr1, Tmed2, Cyp3a9, Insig2, Tgoln2, Bckdk,
Ppfibp1, Rybp, Vtn, Mat1a, Myo1b, Cyb5a, Wbp1l, Lcat, Pah, Cideb, Rpl6, Atp5pb, Hacl1, Adipor2, Fh, Prkd3, Ednra, Usp18, Hspa5, Ftcd, Ndufv2, P4hb, Serpina11, Timm23, Amfr,
Slc25a10, Ube2b, Pkp2, Cpq, Phlda3, Immt, Psmc1, Rheb, A2m, Ahcy, Degs1, Ndfip1, Ldhal1, Cert1, C1qbp, Pon1, Nr1h4, Serpind1, Hadhb, Proc, Mtarc2, Cmtr1, Serping1, Tmem38b, Cdh17,
Arg1, Atp5mc2, Nipsnap1, Agt, Csde1, Cyp2c11, Sec11c, Dgat2, Serpina3c, Apoa1, Slc22a1, Gbe1, Dab2ip, Mdh1, Sts, Nupr1, Abcb11, Rnf10, Arhgef19, Ybx1, Enpp2, Atp6v1a, Ldha, Atp5f1c, Retreg1,
Tnfaip1, Tm4sf4, Isca2, Phb2, Smpd1

Down-regulated or lower (319):
Aadac, Abca8a, Abcb6, Abcc6, Acaa1b, Acaa2, Acadm, Acat1, Acox1, Acox2, Acss2, Adh1c, Adh4, Adora3, Agxt2, Aif1, Akr1c14, Akr1d1, Akr7a3, Alad, Alb, Amacr, Anapc11, Ang, Anp32e,
Anpep, Aox1, Apoa2, Apoa5, Apoc1, Apoe, Arap1, Asgr2, Tat, Atf3, Atp6v0b, Avpr1a, Baat, Btf3, Btg2, C1qa, C1qb, C1qc, C3, C9, Ca3, Ccdc80, Ccl6, Ccs, Cd14,
Cd74, Cela1, Cept1, Ces1c, Ces1e, CES5, Cfi, Cldn3, Clec4f, Cmbl, Cmc1, Col14a1, Col4a1, Comt, Cope, Cops4, Cops9, Cpb2, Cpn1, Crot, Csad, Ctsc, Cxcl12, Cxcl9, Cyp1a2,
Cyp2a2, Cyp2c22, Cyp2c6, Cyp2e1, Cyp4f6, Cyp51, Dcxr, Ddc, Ddhd1, Dhrs3, Dhtkd1, Dio1, Dlat, Dnpep, Dpys, Dram2, Dynlt3, Ebp, Echdc1, Eef1b2, Egfr, Ehhadh, Ei24, Ephx1, Erlin1,
Etfb, Fabp1, Fabp7, Fads1, Fads2, Fahd2a, Fcna, Fdft1, Fetub, Fmo1, Fos, G0s2, G6pc1, Gadd45a, Gc, Gclm, Ghdc, Glod5, Glul, Grhpr, Gsta2, Gstm1, Gsta3, Gstt3, Gucy1b2, H1f0,
Haao, Hacd2, Hadh, Herpud1, Hmgcs1, Hpn, Hsd17b2, Hspa8, Iah1, Id2, Id3, Idi1, Ier2, Igfbp3, Il33, Inhbe, Irak1, Itih4, Jun, Kcna2, Khk, Pnp, Klkb1, Kmo, Lage3,
Lamtor1, Lhpp, Lipc, LOC100910973, Lrp1, Lypla1, Macrod1, Mag, Maob, Marchf6, Mbl1, Mdh2, Mgst1, Mif, Mrpl9, Mrps33, Mrps5, Mrps7, Msmo1, Mvd, Myh9, Naxd, Naxe, Ndufb8, Nfe2l2,
Nherf1, Nit2, Nlgn2, Nme2, Nop10, Npc2, Nr0b2, Nrep, Nsdhl, Nt5e, Osgin1, Otc, Pabir1, Papss2, Pck1, Pdcd2, Pecr, Pef1, Pemt, Pfdn1, Pfdn5, Pgrmc1, Pgrmc2, Pkdcc, Plaat3,
Plbd1, Plbd2, Plg, Pmvk, Pnrc1, Pop5, Popdc2, Ppdpf, Prdx1, Prlr, Prodh2, Psma2, Psmb10, Psmb4, Psmb7, Psme1, Psme2, Ptgr1, Pts, Rab38, Rack1, Ran, Rarres2, Rbp1, Rdh5,
Reln, Rexo2, RGD1561181, RGD1564906, RGD1565157, Rnase4, Rnaset2, Rnf128, Rnf139, Rnls, Rpl10, Rpl10a, Rpl12, Rpl23, Rpl29, Rpl32, Rpl35a, Rpl39, Rps10, Rps11, Rps15, Rps17, Rps19, Rps20, Rps3a,
Rps5, Rps6, Rps7-ps20, Rps8, Rpsa, Rrbp1, RT1-Da, Samm50, Sc5d, Sccpdh, Selenop, Serpina10, Shmt2, Slc10a1, Slc19a2, Slc22a18, Slc22a7, Slc25a25, Slc38a3, Slc6a13, Slco1a1, Slco2b1, Slpi, Snrnp25, Sod1,
Sparc, Spp2, Srd5a1, Stac3, Stmn1, Stmp1, Sub1, SULT1C1, Sult1e1, Sult2a1, Tacr1, Tbca, Tbce, Tgm2, Tmed9, Tmem205, Tmem256, Tmem53, Tmem97, Tpt1, Tram1, Tsen34, Tsku, Tst, Tuba1b,
Tubb4b, Tyrobp, Ugp2, UGT1A6, Ugt2b15, Upb1, Uqcc2, Urod, Usf2, Vegfa, Vps29, Vps51, Xylb, Yipf1, Zfand6, Zfp36, Zfp36l1, Znrf1
